Organism: Homo sapiens
Source: Harmonizome dataset LINCS L1000 CMAP Signatures of Differentially Expressed Genes for Small Molecules
Set type: small molecule perturbation
Association: gene-small molecule associations by differential expression of gene following small molecule perturbation
Measurement: gene expression by L1000 assay

Increased expression (69):
- WT1 (WT1 transcription factor)
- FCER1G (Fc epsilon receptor Ig)
- TOP1 (DNA topoisomerase I)
- GABRP (gamma-aminobutyric acid type A receptor subunit pi)
- CCL5 (C-C motif chemokine ligand 5)
- GCLC (glutamate-cysteine ligase catalytic subunit)
- DIPK1A (divergent protein kinase domain 1A)
- C3 (complement C3)
- CLMN (calmin)
- C1QA (complement C1q A chain)
- SLC2A5 (solute carrier family 2 member 5)
- LPAR6 (lysophosphatidic acid receptor 6)
- ITGA6 (integrin subunit alpha 6)
- PTPRF (protein tyrosine phosphatase receptor type F)
- COG7 (component of oligomeric golgi complex 7)
- CD74 (CD74 molecule)
- PRKAR2B (protein kinase cAMP-dependent type II regulatory subunit beta)
- PRAME (PRAME nuclear receptor transcriptional regulator)
- TNFRSF21 (TNF receptor superfamily member 21)
- ALOX5AP (arachidonate 5-lipoxygenase activating protein)
- COCH (cochlin)
- CTNND1 (catenin delta 1)
- MEST (mesoderm specific transcript)
- ITGAM (integrin subunit alpha M)
- MT1F (metallothionein 1F)
- VEGFA (vascular endothelial growth factor A)
- PIK3CA (phosphatidylinositol-4,5-bisphosphate 3-kinase catalytic subunit alpha)
- DMXL2 (Dmx like 2)
- CA1 (carbonic anhydrase 1)
- MMP9 (matrix metallopeptidase 9)
- IFNAR1 (interferon alpha and beta receptor subunit 1)
- TARP (TCR gamma alternate reading frame protein)
- CD24 (CD24 molecule)
- IRF9 (interferon regulatory factor 9)
- PRTN3 (proteinase 3)
- PLBD1 (phospholipase B domain containing 1)
- ELP1 (elongator acetyltransferase complex subunit 1)
- ITGA4 (integrin subunit alpha 4)
- H2AZ2 (H2A.Z variant histone 2)
- PMM2 (phosphomannomutase 2)
- REEP1 (receptor accessory protein 1)
- CA2 (carbonic anhydrase 2)
- HLA-DQA1 (major histocompatibility complex, class II, DQ alpha 1)
- FOLH1 (folate hydrolase 1)
- COL4A5 (collagen type IV alpha 5 chain)
- LDOC1 (LDOC1 regulator of NFKB signaling)
- CD14 (CD14 molecule)
- NIBAN1 (niban apoptosis regulator 1)
- CD200 (CD200 molecule)
- ZNF274 (zinc finger protein 274)
- MX1 (MX dynamin like GTPase 1)
- ELANE (elastase, neutrophil expressed)
- PLA2G4A (phospholipase A2 group IVA)
- DHRS3 (dehydrogenase/reductase 3)
- CTSS (cathepsin S)
- CXCR4 (C-X-C motif chemokine receptor 4)
- GALC (galactosylceramidase)
- EFNB2 (ephrin B2)
- IGFBP2 (insulin like growth factor binding protein 2)
- NVL (nuclear VCP like)
- 1060P11.3
- DEPTOR (DEP domain containing MTOR interacting protein)
- NELL2 (neural EGFL like 2)
- PNMA8A (PNMA family member 8A)
- SFRP4 (secreted frizzled related protein 4)
- INSM1 (INSM transcriptional repressor 1)
- SPARCL1 (SPARC like 1)
- CXCL10 (C-X-C motif chemokine ligand 10)
- ITGB2 (integrin subunit beta 2)

Decreased expression (46):
ACAT1, ACOT9, ADIRF, AGT, ANXA5, ASCL1, BAG2, BCAT1, BDH2, CD55, CDC123, COX7B, CTSV, CXCL14, DACH1, EGR3, EPN2, FHL1, GPX3, HOMER1, HSPB8, IGHMBP2, KCNJ16, KRT7, MET,
NEBL, PDIA6, PID1, PLS3, PMEL, PSMA6, RCAN1, RFC2, RHOB, RPL27A, RPL37A, RPS11, SFTPB, SIK1, SPINK1, TM4SF1, TSPAN8, TXNDC9, TYRP1, UBE2E1, VDAC1

Gene list: BRD-A00267231_HEMADO_HA1E_24.0_h_10.0_um
